# YK-4279

Organism: Homo sapiens
Source: Enrichr library LINCS L1000 Chem Pert Consensus Sigs
Set type: genes differentially expressed after treatment with a drug or compound
Resource: https://maayanlab.cloud/sigcom-lincs/#/Download

Up-regulated or higher (247):
ACTN4, APOBEC3B, ARHGAP11A, ARHGDIA, ARHGDIB, ARL6IP1, ASPM, ATAD2, AURKA, AURKB, AUTS2, BASP1, BIRC5, BORA, BUB1, BUB1B, CAV1, CBR3, CBX1, CCDC86, CCNA2, CCNB1, CCNB2, CCNF, CD44,
CDC20, CDC25B, CDC25C, CDCA3, CDCA8, CDH17, CDKN3, CEACAM1, CEACAM5, CEACAM7, CENPA, CENPE, CENPF, CEP55, CHGB, CIT, CITED2, CKAP2, CKAP5, CKS2, CNN3, COL4A2, CPSF6, CSGALNACT1, CXADR,
CXCL1, CXCL13, CYP4B1, DBF4, DDX10, DDX39A, DDX3X, DEPDC1, DKK1, DLGAP5, DNAJC9, DUOX2, E2F8, ECT2, ELAVL1, EMP2, ERCC6L, ESPL1, EXT1, FABP5, FNBP1, FOCAD, FOXM1, FOXO1, FUS,
GAL, GAS1, GBP1, GJA1, GLIPR1, GMNN, GPRC5A, GPSM2, GSPT1, GTSE1, HELLS, HEPH, HJURP, HMGB1, HMMR, HNRNPA2B1, HNRNPAB, HNRNPD, HNRNPM, HOXC6, HSPA8, ID1, ID2, ID3, IGFBP4,
IRF8, ISG15, ITGA6, IVNS1ABP, JADE1, JADE2, JCHAIN, JMJD6, JPT1, KIF11, KIF14, KIF15, KIF18A, KIF18B, KIF20A, KIF20B, KIF22, KIF23, KIF2C, KIF4A, KIFC1, KPNA2, KRT81, LBR, LDHB,
LEFTY1, LMNB1, LMNB2, LMO3, LRRN3, LTB, LYPD3, MAB21L2, MAD2L1, MAGEA4, MALL, MARCKS, MAT2A, MAZ, MCM10, MELK, MKI67, MMP12, MMP3, MRPS28, MTF2, MUC2, MX1, MYBL1, NCAPG,
NCAPH, NDC1, NDC80, NDE1, NEBL, NEDD9, NEK2, NELL2, NOP16, NR4A2, NTS, NUP50, NUSAP1, OAS3, OIP5, OLFM4, P3H2, PAF1, PAK4, PARM1, PBK, PBX1, PBX3, PCDH9, PDE4B,
PDE4D, PFKP, PI3, PIMREG, PIN1, PLCB4, PLK1, PMM2, POU2AF1, PRC1, PSRC1, PTTG1, PUF60, RABEP2, RAP2A, RARRES1, RBM26, RGS13, RRM1, RRS1, RTN2, SERPINB5, SERPINB9, SFPQ, SHC1,
SHCBP1, SKA1, SLAMF7, SLC12A2, SLC6A14, SMAD3, SMC4, SMTN, SNRNP70, SNRPA, SPAG5, SPC25, SPDL1, SPOCK1, SPTAN1, SRSF7, ST6GAL1, STIL, STMN1, SYNCRIP, TACC3, TBX3, TCL1A, TGFB1, TGFBR2,
TGFBR3, TIMM13, TMPO, TNFRSF17, TOB2, TOP2A, TPM4, TPX2, TRIP13, TROAP, TTK, TUBA4A, TUBB3, TUBB4B, UBAP2, UBE2S, USP13, VAMP1, YWHAE, ZC3H4, ZNF750, ZYX

Down-regulated or lower (245):
ABCB6, ACKR3, ADAMTS1, ADH5, AGR2, AGT, AHCYL1, AHNAK2, AK4, AKR1B10, AKR1C1, AKR1C2, AKR1C3, ALDH3A1, AMACR, ANO1, ANXA4, AP3M2, APOC1, APOC2, AQP1, AQP9, ARHGEF2, ASAH1, ASNS,
ASPN, ATF3, ATP2B1, ATP2C1, ATP6V0E2, ATRAID, B4GALT5, BAMBI, BBOX1, BHLHE40, BHMT2, BNIP3, C1QTNF3, C1R, C1S, C3, CA12, CCNB1IP1, CD163, CD34, CETN2, CFB, CFD, CFH, CHI3L1,
CHIC2, CHST15, CLDN10, CLEC3B, CLU, COL3A1, COXFA4L2, CP, CPD, CRIP1, CRYL1, CST3, CSTA, CTH, CYB5A, CYB5R1, CYFIP1, CYP2C9, CYP3A4, DACT1, DDIT3, DDIT4, DEFB1, DNAJB1, DNAJB9,
DOK5, DPT, DSP, DUSP5, DUSP6, ECM2, EIF1AY, EML3, EMX2, EPCAM, ESR1, EYA2, F12, F13A1, F8, FAM149A, FHL1, FTH1, GADD45A, GALNT12, GAS7, GATM, GCA, GCLC, GLRX,
GLUD1, GLUL, GNPDA1, GOLGA8H, GPX1, GSAP, GSTM3, GUCY1A1, HAMP, HBB, HERPUD1, HMOX1, HNRNPH2, HOOK2, HSPA6, HTRA1, IDH1, IGFBP1, INHBE, INSIG1, JAG1, KDM5D, KLF11, KLF2, KRAS,
KRT19, LARP6, LGMN, LGR5, LRRC17, LTF, LYPLA1, LYRM1, LYZ, MACROD1, MAGT1, MAOB, MAP1LC3B, MBP, MFAP3L, MGLL, MLF1, MLPH, MN1, MORC4, MSMO1, MTHFD2, MXI1, MYC, NAMPT,
NIT2, NPC1, NPC2, NUPR1, NXT2, ORM1, PARP2, PCK2, PCOLCE2, PDGFRL, PDLIM1, PHGDH, PIK3R1, PIPOX, PLAT, PLCB1, PLTP, PMAIP1, PPIC, PPP1R3C, PRDX4, PRDX6, PSAT1, PSMD10, PSPH,
PTGIS, RAD9A, RAP1GAP, RCAN1, RCAN2, RNASE1, RNMT, RPS4Y1, S100A14, S100A8, SAT1, SCD, SCG5, SCGB1D2, SCGB2A1, SCGB2A2, SCRG1, SERPINA1, SERPINA3, SERPINE2, SERPINF1, SESN1, SFTPA2, SH3BGR, SHMT2,
SLC24A3, SLC30A1, SLCO4A1, SMARCD3, SOD2, SPARCL1, SPG21, SPINK2, SPON1, SPTLC1, SRD5A1, SRPX, SST, STC2, STEAP3, TCFL5, TF, TFF3, TFPI, THBS2, TLE1, TMEM100, TMEM176A, TMEM267, TMOD1,
TNFAIP3, TNFRSF10B, TOM1L1, TOMM70, TPD52L1, TPSAB1, TRIB3, TSC22D1, TSC22D3, TSPAN7, TXNDC9, TXNIP, UGT2B28, VLDLR, XBP1, XPOT, ZBTB18, ZDHHC4, ZMAT3, ZSCAN18
